Gene set: Oxytetracycline-1500 mg/kg in Water-Rat-Liver-5d
Species: Rattus norvegicus
Database: Enrichr library DrugMatrix
Set type: genes differentially expressed in rat or human cells and tissues after a compound
Resource: https://ntp.niehs.nih.gov/drugmatrix/

Up-regulated or higher (313):
Abcb11, Abhd2, Acads, Acly, Acox2, Acsl4, Acss2, Adora3, Afg3l2, Agxt2, Aif1, Akr1a1, Alad, Ammecr1l, Ap2m1, Apcs, Apoa1, Apoa2, Apoa5, Apoc1, Apoe, Arl2bp, Asgr2, Aspg, Asxl1,
Atad3a, Tat, Atp5f1d, Atp5mc2, Atp6ap2, Atp6v1c1, Avpr1a, Azgp1, Bri3, Bsg, Btbd2, C1qa, C1qb, C1qbp, C1qc, C2, C5h1orf210, C5h1orf50, C5l1, Ca3, Ca5a, Camsap2, Cavin3, Ccdc126, Ccl6,
Ccs, Cd302, Cd74, Cdc50a, Cdk19, Cdkn1a, Cdo1, Ceacam1, Cert1, CES5, Chd7, Cideb, Cisd1, Col4a1, Comt, Copb2, Cops4, Cox19, Cpb2, Cpt1a, Cstb, Ctsf, Ctsl, Cxcl9, Cyb5a,
Cyp1a2, Cyp2a2, Cyp2c11, Cyp2c22, Cyp2e1, Cyp2f4, Cyp51, Cyp7a1, Daam1, Dapk1, Depp1, Dhrs1, Dhtkd1, Dnajb9, Uox, Dnpep, Dusp11, Dusp7, Eef2, Egfr, Egln1, Eif2b4, Eif4a1, Eif5, Emc10,
Emc3, Ephx2, Etf1, Ethe1, F10, F5, Fabp7, Fads2, Fahd2a, Fam98a, Fbp1, Fbxw5, Fgf9, Fkbp1a, Fmo1, Fmo5, Fn1, Ftcd, Furin, Fxyd2, G6pc1, Gamt, Gbe1, Gckr, Gjb1,
Glyatl2, Gmppa, Gne, Gnmt, Gss, Gsta2, Gstp1, Gstt3, Haao, Hacl1, Hadh, Hao2, HIST1H4B, Hmga2, Hmgcs1, Hnrnpm, Hp, Hpn, Hrh3, Hsd17b2, HSD3B, Hsd3b7, Hypk, Idi1, Irf7,
Itih3, Khk, Klf9, Pnp, Kynu, Lamp1, Lamtor2, Lhpp, LOC120101643, LOC679725, Lrp1, Lrp11, Lrp6, Map2k5, Mat1a, Mbl1, Me1, Med25, Mgat1, Mpc1, Mpnd, Mpp1, Mrpl17, Mrpl43, Mrps31,
Mrps7, Mtarc1, Mtarc2, Myadm, Ncln, Ndufa10l1, Ndufa5, Ndufb11, Ndufs7, Nek7, Nipsnap1, Nipsnap3a, Nme1, Nob1, Nptxr, Nr1h4, Nrbp2, Nsdhl, Nthl1, Onecut1, Orm1, Pah, Papss2, Pbld1, Pecr,
Pemt, Pfkfb1, Pgam1, Phb2, Pigr, Pigu, Pklr, Pkp2, Plbd2, Plekhf1, Plg, Plpp2, Plpp3, Pnpla2, Prdx4, Prelid1, Prkar2a, Proc, Prodh2, Psma4, Psmb3, Psmb9, Psmc2, Psmd2, Psmd3,
Psmd6, Psme1, Psme2, Ptpn12, Pttg1ip, Retreg1, RGD1563521, RGD1565157, RGD1565889, Rhog, Rnf10, Rnls, Rock2, Rpl10, Rpl12, Rps11, Rps15, Rraga, RT1-Da, Sc5d, Scarb1, Scp2, Sdf4, Sdhb, Sds,
Serf2, Serpina11, Serpina3n, Serpind1, Serping1, Serpini2, Shmt2, Sigmar1, Slc10a1, Slc22a1, Slc22a7, Slc25a25, Slc25a30, Slc27a2, Slc2a2, Slc38a3, Slc38a4, Slco2b1, Smim14, Smpd1, Snx5, Spcs3, Sqor, Stat3, SULT1C1,
Tagln2, Tarbp2, Tcp1, Timcc, Timm13, Tmed9, Tmem11, Tmem176a, Tmem50a, Tmem86a, Tnfsf12, Tns1, Tprg1l, Tpt1, Trim28, Tspan12, Tst, Ttc1, Txnip, Tyrobp, Ube2b, Ube2g2, Ugdh, Upb1, Use1,
Usp18, Usp38, Usp5, Vdac2, Vtn, Wbp1l, Wbp2, Wdr12, Wfdc2, Xylb, Zeb1, Zfp142, Zfp36l1

Down-regulated or lower (287):
Osgin1, Nlrp6, Slc34a2, Tm4sf4, Hikeshi, Bud31, Oaf, Gsta3, Slc22a18, Crot, Hadhb, Mrpl27, Hspa5, Tmt1a, Tmed2, Agt, Rps6, Ciao2a, Nherf1, Chchd3, Atp5mf, Ran, Akr1c14, LOC100125365, Psmb4,
Hmg20b, Ppp1r3c, Tfrc, Pgk1, Puf60, Mrpl18, Pdlim1, Rps17, Acp2, Selenoh, Eif4g2, Atp5pb, Rpl35a, Fth1, Tgoln2, Gdi2, Nme2, Icam1, Ccdc167, Aldh6a1, Eci3, Cyp3a18, Ldhal1, Rdh7, Psmb10,
Gclc, Akr1d1, Cept1, Bckdhb, Plbd1, Adh1c, Mrps23, Atp5mc3, Msmo1, Dnajc15, Rbp1, Pck1, Gclm, Tsku, Alb, Acadvl, RGD1561181, Cyp3a23-3a1, Micos10, Tmem256, Gnpnat1, Adss2, Cox7b, Notch2, Mif,
C18h18orf32, Babam2, Hsd17b10, Rps7-ps20, Rps8, Ybx1, Dgat2, Grhpr, Psma5, Churc1, Manf, Cela1, Spp2, Tmed7, P4hb, Fgb, Tmem183a, Rpl39, Rnase4, Tsc22d1, Pon1, Pts, Hsd17b6, St3gal6, Dctpp1,
Gnptg, Dpys, Snrnp25, Selenow, Eif2s2, Memo1, Ppa1, Otc, Ugp2, Psmb7, Ndfip1, Cyp4f6, LOC685548, Srsf11, Cxxc5, Insig2, C4bpb, Creld2, Hspb8, C9, Tubb4b, Kdelr1, Banf1, Calm2, Immt,
Chpt1, Pdcd6ip, Ilk, Rpsa, Sccpdh, Ndufb5, Selenbp1, Ddc, C4bpa, Hrg, Tmem150a, Cycs, Cmbl, Ltap1, Sdhd, Idh3g, Plpp5, Tor1aip1, Bkgd, Erlin1, Stt3b, Tmem14c, Tmpo, Ces1c, Isca2,
Pop5, Baat, Lrpprc, Glod5, Ldha, Slc25a20, LOC120102456, Uso1, Nnt, Arhgef19, Atp5po, Rab38, Pccb, Sert1, Prph, Nfe2l2, Canx, Cxcl12, Mgat4b, Rps10, Cfi, Gsap, Mrpl41, C3, Park7,
Rpl6, Ndufv2, Fabp1, Atp6v0e2, Etfb, Nrep, Eef1g, Cth, Ninj1, Pgrmc1, Serpina3m, Cops9, Fetub, Acox1, Sult1e1, Glrx3, Fam162a, Slc19a2, Bmp1, Mrpl28, Decr1, Hspe1, Sec11a, Pdia5, Nudt7,
Pmpca, Mrps12, Stac3, Cyp2c6, Selenof, Dpyd, Ankrd46, Amfr, Tbca, Mal2, Lactb2, Acat1, Ppp1ca, Btf3, Rack1, Nr1h3, Sult2a1, Znrf1, Aldh3a2, Sdf2l1, Stmn1, Rps19, Cdh1, Hsbp1, Uqcrh,
Atp5f1c, Lypla1, Pabir1, Selenop, Eef1b2, Psma6, Serp1, Ndufb7, Reep6, Mrps33, Ift38, G0s2, Atp5f1a, Mgst1, Ang, Acaa2, Fasn, Hspa8, Sar1b, As3mt, Atp5mc1, Kmo, Nap1l4, Gtf2b, Rpl10a,
Kank1, Pxmp2, Cp, Serpina3c, Mrpl15, Mrps35, Rcbtb2, Mlycd, Dcxr, Gc, Rpl32, Pon2, Bcas2, Gk, Pyroxd2, Herc4, Rps3a, Serpina10, Lipc, Tmem205, Itih4, Aadac, Grn, Txn1, Pfdn5,
Ssna1, Creg1, Rida, Zc3h15-ps3, Rps5, Esd, Suclg1, Tmem97, Rpl23, Tm9sf2, Clta, Fam120a
